fluvastatin-3370
Homo sapiens, Harmonizome dataset CMAP Signatures of Differentially Expressed Genes for Small Molecules

Set type: small molecule perturbation
Association: gene-small molecule associations by differential expression of gene following small molecule perturbation
Measurement: gene expression by microarray

Increased expression (98):
- ABCC8 (ATP binding cassette subfamily C member 8)
- ACACB (acetyl-CoA carboxylase beta)
- ACP3 (acid phosphatase 3)
- ADAMTS5 (ADAM metallopeptidase with thrombospondin type 1 motif 5)
- ANGPTL2 (angiopoietin like 2)
- ARC (activity regulated cytoskeleton associated protein)
- BICDL1 (BICD family like cargo adaptor 1)
- BIN1 (bridging integrator 1)
- BLNK (B cell linker)
- BMP1 (bone morphogenetic protein 1)
- C4BPA (complement component 4 binding protein alpha)
- CAMK2B (calcium/calmodulin dependent protein kinase II beta)
- CAPZB (capping actin protein of muscle Z-line subunit beta)
- CEL (carboxyl ester lipase)
- CEP135 (centrosomal protein 135)
- CFHR4 (complement factor H related 4)
- CLCN7 (Cl-/H+ antiporter 7)
- CNOT9 (CCR4-NOT transcription complex subunit 9)
- COL6A1 (collagen type VI alpha 1 chain)
- CST2 (cystatin SA)
- CYP27A1 (cytochrome P450 family 27 subfamily A member 1)
- DCAF1 (DDB1 and CUL4 associated factor 1)
- DGCR8 (DGCR8 microprocessor complex subunit)
- DRICH1 (aspartate rich 1)
- EHD2 (EH domain containing 2)
- ELP6 (elongator acetyltransferase complex subunit 6)
- ENTPD3 (ectonucleoside triphosphate diphosphohydrolase 3)
- F13A1 (coagulation factor XIII A chain)
- FASLG (Fas ligand)
- GGA1 (golgi associated, gamma adaptin ear containing, ARF binding protein 1)
- GGT1 (gamma-glutamyltransferase 1)
- GLP1R (glucagon like peptide 1 receptor)
- GM2A (ganglioside GM2 activator)
- GP2 (glycoprotein 2)
- GSN-AS1 (GSN antisense RNA 1)
- HEY1 (hes related family bHLH transcription factor with YRPW motif 1)
- HIVEP3 (HIVEP zinc finger 3)
- HOXB5 (homeobox B5)
- HS3ST2 (heparan sulfate-glucosamine 3-sulfotransferase 2)
- IFI27 (interferon alpha inducible protein 27)
- IFI6 (interferon alpha inducible protein 6)
- IFIT1 (interferon induced protein with tetratricopeptide repeats 1)
- IFITM1 (interferon induced transmembrane protein 1)
- IGF1 (insulin like growth factor 1)
- IGLJ3 (immunoglobulin lambda joining 3)
- IL1B (interleukin 1 beta)
- IRS2 (insulin receptor substrate 2)
- KCND3 (potassium voltage-gated channel subfamily D member 3)
- KIDINS220 (kinase D interacting substrate 220)
- KIR3DX1 (killer cell immunoglobulin like receptor, three Ig domains X1 (pseudogene))
- KLF2 (KLF transcription factor 2)
- KLF7 (KLF transcription factor 7)
- KRT2 (keratin 2)
- LGALS4 (galectin 4)
- LILRB3 (leukocyte immunoglobulin like receptor B3)
- LTBP2 (latent transforming growth factor beta binding protein 2)
- MAN1C1 (mannosidase alpha class 1C member 1)
- MAOA (monoamine oxidase A)
- MIER2 (MIER family member 2)
- MLNR (motilin receptor)
- MMP13 (matrix metallopeptidase 13)
- MPZ (myelin protein zero)
- MXRA8 (matrix remodeling associated 8)
- N4BP2L1 (NEDD4 binding protein 2 like 1)
- PBXIP1 (PBX homeobox interacting protein 1)
- PHF20L1 (PHD finger protein 20 like 1)
- PIPOX (pipecolic acid and sarcosine oxidase)
- PLAGL1 (PLAG1 like zinc finger 1)
- PLXNA2 (plexin A2)
- POU1F1 (POU class 1 homeobox 1)
- PSCA (prostate stem cell antigen)
- PTAFR (platelet activating factor receptor)
- RAD52 (RAD52 DNA repair protein)
- RARRES2 (retinoic acid receptor responder 2)
- RASIP1 (Ras interacting protein 1)
- RHOB (ras homolog family member B)
- SC5D (sterol-C5-desaturase)
- SERPINB13 (serpin family B member 13)
- SFTPB (surfactant protein B)
- SFXN3 (sideroflexin 3)
- SIGLEC7 (sialic acid binding Ig like lectin 7)
- SLC17A7 (solute carrier family 17 member 7)
- SLCO4C1 (solute carrier organic anion transporter family member 4C1)
- SNCG (synuclein gamma)
- SPOCK2 (SPARC (osteonectin), cwcv and kazal like domains proteoglycan 2)
- SPRR3 (small proline rich protein 3)
- STK38 (serine/threonine kinase 38)
- STUM (stum, mechanosensory transduction mediator homolog)
- SYDE1 (synapse defective Rho GTPase activating protein 1)
- TBXA2R (thromboxane A2 receptor)
- VAMP1 (vesicle associated membrane protein 1)
- WNT16 (Wnt family member 16)
- WSCD1 (WSC domain sialate O sulfotransferase 1)
- XAF1 (XIAP associated factor 1)
- XYLB (xylulokinase)
- ZC3H13 (zinc finger CCCH-type containing 13)
- ZFP64 (ZFP64 zinc finger protein)
- ZNF358 (zinc finger protein 358)

Decreased expression (97):
ADGRE5, ADPRM, ATAD5, B3GNT3, BAG4, BGLAP, BTF3P12, C19orf73, CAPRIN2, CCDC88C, CCNK, CD302, CD82, CDC42EP1, CDKN2AIP, CENPO, CHKB, CNR2, CWF19L1, DGAT1, DNAI4, DTX2, DUSP13B, DYRK3, EML4,
ENTREP1, FADS2, FAM131A, FOXN2, FRS2, GABRB2, GDAP1, GMPR, GPATCH2L, H1-0, H2BC11, H4C1, HDAC7, HOXB2, HP1BP3, HPX, IRF7, KDM5C, KDM8, KIAA0319L, KIF13A, KIT, KRT86, LHX1, LSM14B,
MAP1S, MAP3K8, MAPK10, MEFV, MFAP2, MTERF4, NACA2, NCSTN, NPM3, OLFML2A, OR2B6, OR7E156P, PCDHA6, PCDHB13, PCOTH, PGGHG, PMCHL1, POLM, POM121, PRODH, QPCTL, RAD54L2, RCBTB2, RGS20, RHOBTB2,
ROM1, RPL10L, RPRM, RSPH14, SFT2D2, SLC35C1, SLC39A1, SNAPC2, SPINK5, THRAP3, TMC5, TMEM120B, TNFRSF12A, TNKS2, TRMU, ZNF211, ZNF227, ZNF230, ZNF37BP, ZNF551, ZNF573, ZSCAN26
